Organism: Homo sapiens
Source: Enrichr library LINCS L1000 Chem Pert
Set type: genes differentially expressed after treatment with a drug or compound
Resource: https://clue.io/

Up-regulated or higher (8):
- AURKA (aurora kinase A)
- CA14 (carbonic anhydrase 14)
- CCHCR1 (coiled-coil alpha-helical rod protein 1)
- CCND1 (cyclin D1)
- EVI5 (ecotropic viral integration site 5)
- GOSR1 (golgi SNAP receptor complex member 1)
- LAMB4 (laminin subunit beta 4)
- PHGDH (phosphoglycerate dehydrogenase)

Down-regulated or lower (6):
AMDHD2, ATF1, BATF, HNRNPH3, NPAS2, RASGRP3

Set: CPC006 PC3 24H-endo-iwr 1-10.0
